Set: MIR221 KD human GSE19777 sample 482
Species: Homo sapiens
Database: Enrichr library Gene Perturbations from GEO
Study: GSE19777
Set type: genes differentially expressed after knockdown, knockout, mutation or overexpression of the named gene
Resource: http://www.ncbi.nlm.nih.gov/geo/

Up-regulated or higher (289):
ABCD2, ADAMDEC1, ADAMTS20, ADH6, ADRA1B, AKIRIN2-AS1, ANKRD44-IT1, ANKRD7, APOF, ARHGAP36, ARHGEF7-AS2, ASB17, ASGR1, ASIC5, B3GALT5, BCL2A1, BTLA, C10orf55, C14ORF81, C14ORF91, C1orf105, C4orf54, CAGE1, CAPSL, CBLIF,
CBLN2, CCDC152, CCDC39, CCDC54, CCL1, CCL2, CDC14C, CEACAM19, CHRNB4, CIMIP2B, CLDN8, CMA1, COL28A1, COL6A3, COMMD9, CPA6, CRTAM, CSN2, CXCL13, CXorf58, CYMP, CYP4F22, DBPHT2, DEFA4, DEFA5,
DISC1FP1, DMBX1, DMRT1, DNAJB7, DUSP21, DYDC1, DYSF, ECRG4, EN1, ERLN, ERVMER61-1, ETNPPL, F10, F2RL2, F9, FABP3P2, FAM169BP, FCGR1A, FGF10, FLJ20518, FLJ35816, FLJ37786, FNDC1, FOXB1, FOXJ1,
FSIP2, FZD9, GADL1, GCG, GCNT4, GJA1, GPA33, GPR174, GPR20, GRID1-AS1, GRPR, GTSE1-DT, GYS2, HBD, HCRTR2, HDHD5-AS1, HINT3, HNF4A-AS1, HNF4G, HOXA-AS3, ICMT-DT, IGHV3-23, IGHV3-48, IGSF21, IL19,
IL4I1, IL5, KCNC1, KCNN2, KLF17, KLKB1, KLRA1P, KRTAP17-1, KRTAP19-1, KRTAP4-4, LCT, LINC00029, LINC00113, LINC00314, LINC00319, LINC00358, LINC00567, LINC00656, LINC01102, LINC01165, LINC01220, LINC01360, LINC01426, LINC01530, LINC01553,
LINC01563, LINC01590, LINC02915, LMO7DN, LOC100129198, LOC100130078, LOC100130911, LOC100131508, LOC100505776, LOC100505794, LOC100506071, LOC100506082, LOC100506725, LOC100506958, LOC100507065, LOC100507073, LOC100507603, LOC100507652, LOC100509533, LOC100509621, LOC100510453, LOC100510495, LOC101927003, LOC101927066, LOC101927124,
LOC101928283, LOC101928314, LOC101928460, LOC101928495, LOC101928622, LOC101929084, LOC101929229, LOC101929570, LOC101929690, LOC101929705, LOC102724094, LOC158434, LOC284632, LOC285423, LOC285500, LOC285593, LOC285628, LOC286367, LOC338963, LOC375196, LOC642426, LOC643549, LOC728073, LRCH2, LRRC3B,
LRRC63, MAGEL2, MGC16025, MGC39584, MIR4500HG, MIR646HG, MLIP, MPEG1, MRGPRF-AS1, MS4A15, MSH4, MSN, MSTN, MYO18B, NANOG, NEUROD6, NEXN-AS1, NFIA-AS1, NPY5R, NRG4, NSAP11, NXPH1, OLFML2A, OR10A5, OR1G1,
OR2A4, OR2C3, OR2L13, OR5H1, OR5J2, OR9A1P, OTX2-AS1, OVAAL, P2RY1, P2RY13, PCDHB1, PDE6C, PGA4, PLA1A, PLEKHG7, PLEKHN1, PMFBP1, PNLDC1, POU6F2, PPP1R3A, PRAMEF10, PRG3, PRKG1-AS1, PRPS1L1, PSG11,
PSTPIP1, RAPGEF4-AS1, RCVRN, RETN, RGS7, RNASE7, RPL7AP9, RSPO1, RTN4RL2, S100Z, SCP2D1-AS1, SERPINA4, SERTAD4BP, SFTA1P, SFTA2, SH3RF3-AS1, SLC22A12, SLC39A12, SLC5A4, SLC7A7, SLITRK3, SOX2-OT, SPATA19, SPATA42, SPINK2,
SPSB4, SRMS, SSX7, ST3GAL6, ST8SIA6-AS1, STEAP1B, SUSD5, TAAR1, TAS1R2, TAS2R13, TASL, TBC1D22A-AS1, TCEAL8, TERLR1, TEX36-AS1, TEX46, TIGIT, TLR8-AS1, TMEM217, TMEM26, TMEM8B, TREML1, TREML5P, TRH, TRIM64EP,
TRIM67, TRIML2, TRPC5OS, TTC29, UGT2B4, ULBP3, VAT1L, VN1R2, WNT7A, YWHAH-AS1, ZIC3, ZNF157, ZNF441, ZSCAN23

Down-regulated or lower (311):
LINC00844, TEX47, ELMO1, PICSAR, XIRP1, CPO, OR11A1, PRM1, LOC100507123, MYO18A, CLCA3P, LINC01442, KCNH1, LOC286068, MAGEB1, MIOX, MRGPRX1, LOC101927282, LOC101929153, SLN, XAF1, LOC101929586, USP9Y, SECTM1, UMODL1,
PGLYRP3, IL18RAP, PIK3IP1-DT, TERB2, C8G, MCHR2, SACK1E, LINC01516, LOC101928417, CA14, HEPACAM2, LEP, LINC00895, CRISP2, KLRC1, LYZ, LOC100508544, FLG2, SLC15A3, NECAB1, TEKT2, LINC00853, FAM187B, CYP4F2, ATP6V1G3,
PRO2949, GABARAPL3, LOC101928565, CYP11B2, TRPC5, FAM81B, MAP7D2, ADH1C, NEUROG1, FGF8, LOC554207, DNMT3L, LRRC2, FAM78B, LINC00622, NALCN-AS1, POMC, CRLF2, SMIM10, ERAP2, CD226, LOC101928446, PER3P1, LOC100132686, PYY2,
LHX8, SERPING1, VPS13A-AS1, ZFR2, FOXC2, CDK5R2, RNF215, OR5P2, LPO, FGF10-AS1, OAS2, LOC101927292, C14orf39, RNF217-AS1, OLFM4, PRSS21, IFNA1, CDY1, DLGAP1-AS3, MMP10, LOC101927450, LOC780529, PROK2, FOXO4, INTS4P1,
MUC7, STXBP5-AS1, MTTP, LOC100288590, LOC100505649, LSP1, PRR23D2, SLC22A2, CCL14, PIK3C2G, SMIM43, LINC00917, LOC101928978, ERMN, PNOC, NCKAP5, MYH4, ZSWIM9, CEBPE, APBB1, CLEC14A, PTPN20, NAGS, COXFA4L3, PSMB8,
TMEM98, B3GAT1, MMP19, KDR, MEIOB, TFF2, C10orf62, BTK, LRRTM1, TREM1, TMEM150B, HHCM, PLIN4, LIX1, ZIM3, FSHR, ANG, GAFA3, LMOD3, DAGLA, SAMMSON, LINC00970, KRTAP1-5, LOC101929210, MOGAT1,
LOC157860, PHKA1-AS1, LILRA1, MORC1, CYP4F30P, MICU3, NECTIN3, CR1L, INMT, LOC400464, LOC221814, SPATA41, CDRT15L2, CLEC12B, ZNF257, CYP7B1, EGFEM1P, TSGA10IP, ITGB1BP2, LOC100996345, MAP3K15, NLRP9, LOC100506405, STARD13-AS, LOC100506207,
MYBPC2, MAB21L1, LINC00242, HAO1, MEP1A, H3C11, MACROD2-AS1, DAW1, PTH, CD38, ESYT3, CD1D, DKFZP434J0226, GIMAP2, LOC100288310, ACOD1, LOC100506577, ISG20, CCL22, GCM2, DEFB104B, LOC100240735, SDHAF3, LOC100505500, SIGLEC17P,
KRTAP4-11, LORICRIN, LOC100422212, DKFZP566F0947, LOC101927286, ASZ1, RSPO2, FXYD4, OLIG1, LOC101929378, LINC00857, SERPINB2, LINC01490, LOC100506171, ARMH4, DSG1, LOC100129436, IL7, MAGI2-IT1, MINAR1, SMIM24, GRM3, BARX1, TEX26, LRRIQ1,
LOC100505801, TBR1, MBL2, KERA, CALCB, FAM226B, PYDC1, TTLL2, BEX4, ALOX12, PLD5, FSD2, GPR25, LOC285819, DAOA-AS1, LY96, CIMIP6, KCND1, TSPOAP1, LOC101928491, LIFR-AS1, XGY2, AMBN, CRISPLD1, RTP4,
LINC01204, CYSLTR2, LOC101928718, LOC100289084, AFM, LINC00682, FGF23, NPBWR1, DPPA5, NID2, SOX14, LINC00928, ATXN8OS, GAGE8, ART3, LOC100509649, LOC100505711, FCGR1CP, LINC00645, LINC01007, GAPT, PWAR5, MGARP, PRO1082, SERPINA7,
USP26, LOC101927623, FOLR3, C8orf48, LOC643355, SP3P, LINC00973, UBD, SGCZ, XKRY, CFAP126, LOC286382, ATP4A, BCORP1, ZNF295-AS1, PDZRN4, MAGEB3, HCP5, LINC00923, LOC339166, PSMB9, COLEC12, IYD, WDR86-AS1, LINC00276,
NAA11, ATP1B2, ZNF663P, FKBP6, BTN3A2, LOC100505609, NUDT11, LOC101927843, SNORD114-3, FAM95A, LOC101928861
